# PDGFRA knockdown 96h PC3

Organism: Homo sapiens
Source: Enrichr library L1000 Kinase and GPCR Perturbations
Set type: genes differentially expressed after knockdown, knockout, mutation or overexpression of the named gene
Resource: https://clue.io/

Up-regulated or higher (300):
PAPOLB, GTPBP1, SCGB1D1, RANGAP1, KCNK13, PDE6A, WDR25, OPRD1, GTPBP10, YWHAH-AS1, HLA-F-AS1, E2F2, MTMR10, KIR2DL1, RNF38, FOXB1, PLA2R1, HS3ST3B1, RPS20, MGAT5, CATSPERG, CDH20, OR10H2, OR1A2, ZNF212,
CLDN9, HES2, HR44, KIR2DL3, RPS16, IFNA4, BTNL3, PDPK1, IFNA8, FOXC2, ZNF16, GAPDH, HCN4, GRIP1, SPMAP2, SLC5A2, DTNB, HLA-DOA, TRD, FRMD4B, TRPM1, LOC100093698, DRD2, RPS3A, LHCGR,
ATXN3L, MYO7B, SEMA7A, CEP250, S1PR5, LGALS9, TNK2, GRIN1, GHRHR, UPF2, MTMR7, PPY2P, GALR2, GSTM1, HCRTR1, DRD3, POU1F1, TRPC7, GP9, ADAMTS13, CLDN11, CHRNB3, GPR68, ABCF2, ASB4,
TBX21, HDAC11, SIRT6, OR2S2, ACTB, TAF7L, SP3P, OR2J3, BMP10, DOT1L, RPL9, NTRK3, SMYD3, NOLC1, WNT3, PCDHA6, CDKN2A-AS1, ZNF440, OR2F2, TCP10L3, FOXN1, XCR1, TBC1D2B, POLL, CCDC177,
IFNA1, ZZEF1, SMIM2, GPR173, SYT12, SHANK1, MEAK7, PLA2G2E, LOC100505870, AANAT, CHRNB4, NPBWR2, EPB41L4A, RAP1A, GSTT4, USP2, CAPN10, OR11A1, EPN3, PYGO1, GNRHR, TPSG1, IL15, NDUFA5, SPICE1,
DHX34, ADGRF1, GP5, CHRNA4, GIPR, SLC22A11, ADAM5, CFAP68, SLC52A1, VPS50, POU6F2, MPIG6B, ERCC2, DELEC1, SHH, POTEKP, NEUROG2, MCHR1, LOC220077, HOXB8, TAS2R13, NCKIPSD, HEYL, DKFZP434A062, LOC100131825,
MRPL2, SMG6, BRCA1, CASZ1, RBM12B-AS1, HNRNPA2B1, TEF, AIRE, TACR3, EGLN2, FFAR3, CEBPZ, CNOT4, GRID2, ATXN7L1, MC3R, MMS19, ZBTB40, VWA7, ETF1, IFNA21, SEC14L1, HOXD12, GUCY2F, PLEKHG3,
CCDC82, PPP2R2D, DUSP21, ACTG1, OR2W1, UBE3B, TNP2, GJA9, KCNH1, TTC22, RPL24, KCNE1, IL12RB1, PRDM11, LOC100131532, OR10J1, CABP5, GRIK3, CEACAM3, CCZ1, RCVRN, KMT2D, RPS7, CRYBA1, TRHR,
KCNJ9, HNF4A, LGALS13, ZNF132, LTB4R, TUBA1C, OMP, SLC4A10, SLC9A3, KIR3DX1, MLNR, PPIEL, KCNQ3, MROH7, NPAS3, SLC22A13, OR7E87P, RASGRF1, KHDC1L, CDON, IFNW1, LOC100507164, LAMB4, CFAP74, ALOXE3,
OCM2, GRK1, CDK5R1, TRPC5, DGCR6L, FAM215A, SEC14L4, RS1, GPR4, MOS, OPRL1, RAI1, MTNR1A, AMHR2, KIR2DL4, LCOR, TSSK1B, B3GALT5, GLRA1, MAML3, TMEM40, CRHR2, TULP1, CTAGE11P, NPVF,
PDCD11, NCR1, NOS3, CLTB, HCG4B, CHRM5, C3orf36, KCNG2, NEU3, MIP, ZNF287, TRMT44, SLC7A4, ELOA2, ELP6, RBMXL2, MYT1, IFNA10, KLHL35, TIAL1, OR1G1, P2RX6, JAK3, FAM204A, COQ8B,
MIR622, FAM182B, KCNC4, MMP26, SOX14, GCNT4, PAX4, GRTP1, TEX13A, ZNF835, CYLC1, GARNL3, KIR3DL1, LLPH, SEC14L3, NRL, ACSBG1, CBLB, PITPNM3, FAM90A1, SMG7-AS1, UBXN7, H4C7, GATB, MLN

Down-regulated or lower (300):
ABCC3, ABTB2, ACKR2, ACLY, ACTL7B, ADAM18, ADAM20, ALX3, AMBRA1, AMELY, ANKRD26, AOC4P, APBA3, ARMCX4, ATF6, ATF7IP2, ATG7, ATP6V0A2, ATXN10, BAG6, BANP, BLZF1, BPNT1, BTBD7, BTBD8,
BUB1, C13ORF41, C16orf95, C1orf50, C1QL1, CACNA1C, CACNB4, CADPS, CCL7, CDCA8, CEMIP2, CEP135, CEP41, CHD9, CHM, CHMP4A, CHRD, CNGB3, CNOT1, COA3, COG4, COL4A3, COL8A1, COLQ, COQ10B,
CPLX2, CR1, CREG1, CRYGD, CTAGE9, CXCL13, CYLD, CYP2U1, CYP2W1, CYP3A4, DBT, DECR1, DELE1, DHX16, DICER1, DLGAP2, DONSON, DRD1, DSTYK, ERC1, EYA3, F2RL3, FADD, FAM149B1, FARS2,
FBXL4, FBXW10B, FETUB, FEV, FIBP, FKRP, FKTN, FLCN, FLT4, FOXD2, FOXP3, G6PC2, GABARAPL3, GABBR2, GABRG3, GCM2, GDNF, GID4, GLT8D1, GOLGA2P5, GORASP2, GPR45, GPR50, GPRASP3, GYS2,
H2AC15, H2BC15, H2BC3, HAB1, HCRTR2, HEATR3, HMGB1, HMMR, HNRNPR, HOXC13, HRH1, HTR1A, HUNK, IBTK, ID2B, IFNA6, IMPG1, INHBC, INKA2, INVS, JAG1, JPH2, KCNA4, KCNJ13, KCNJ14,
KDM4D, KIF26B, KLF8, KLHL29, KPNA4, KRT76, KRT84, L2HGDH, LAP3, LINC01711, LMAN2, LNPEP, LOC100130741, LOC100507009, LOC730227, LRRC47, LRRC75B, LRRN2, MANEA, MAPK1IP1L, MARCKSL1, MBD5, MDC1, METAP2, MFAP3,
MGAT2, MIA2, MIA3, MOGAT2, MON1B, MR1, MRPS18B, MSH3, MYCBP2, NAGA, NALF1, NDST4, NDUFAF5, NFIB, NISCH, NOCT, NPHP1, NPY6RP, NRP2, NUP85, OCEL1, OGG1, ONECUT1, OR12D2, OR1F1,
OR2B6, OR3A2, OR52A1, OTUD3, PCDH11X, PCDHA9, PCDHGB5, PCNX1, PCNX4, PDLIM3, PHAF1, PHTF1, PIN1, PIN1P1, PKNOX1, PLA2G3, PNLIPRP1, PPP1R2C, PPP2R5A, PRDM4, PREP, PREX2, PRKACG, PRKG2, PSEN2,
PSMD7, PTPRJ, PTPRN, QPCTL, QTGAL, RBPJL, RFWD3, RGS7, RPL6, RPL7, RPS24, RWDD3, RXRB, SAMD14, SART3, SCAI, SCIN, SCN2B, SCNN1G, SDHB, SERPINA10, SH3BP1, SIRPB1, SIRT1, SIRT5,
SKIC3, SLC38A10, SLC8A1, SLCO1C1, SMU1, SNX27, SOSTDC1, SP100, SPG21, SPIN1, SPRED2, SRSF11, SRY, SSR2, STX17, SUMO2, SUMO4, SYCP1, TAPBP, TAS2R14, TAS2R16, TAS2R7, TBX6, TCP10L, TECTA,
TEP1, TGOLN2, TIMP1, TIPRL, TMEM50A, TMEM53, TNP1, TOR1AIP1, TPGS2, TPM1, TRIM26, TSC22D2, TXLNG, TXNDC15, UBA52, UBE3A, ULBP1, VPS13A, VPS45, WASL, WDR59, WDR5B, WNT8B, XIAP, XRCC6,
YIPF4, YTHDC2, ZCCHC4, ZFP2, ZFP64, ZFR2, ZKSCAN8, ZMPSTE24, ZNF134, ZNF135, ZNF141, ZNF197, ZNF221, ZNF223, ZNF225, ZNF235, ZNF304, ZNF44, ZNF442, ZNF473, ZNF529, ZNF550, ZNF639, ZNHIT6, ZSCAN12
